Organism: Homo sapiens
Source: Enrichr library LINCS L1000 Chem Pert
Set type: genes differentially expressed after treatment with a drug or compound
Resource: https://clue.io/

Up-regulated or higher (31):
ACTB, AKIRIN2-AS1, ALG12, AP2S1, ARL2BP, ATP6V0C, CAPZA2, CEP104, DENR, DNAI2, GAS2, GINS3, GNL3L, IQCH, MAP2K2, MROH9, MYO1F, NBR1, NCR3, NEU2, NFIB, NPEPL1, NRXN2, PATJ, PKLR,
RASA1, REEP4, TRIM3, ULK2, WNT7A, WSB2

Down-regulated or lower (32):
- ADAM5 (ADAM metallopeptidase domain 5 (pseudogene))
- ADRB2 (adrenoceptor beta 2)
- ADSL (adenylosuccinate lyase)
- AKR1C1 (aldo-keto reductase family 1 member C1)
- AMIGO2 (adhesion molecule with Ig like domain 2)
- ARFGEF1 (ARF guanine nucleotide exchange factor 1)
- ARHGEF17 (Rho guanine nucleotide exchange factor 17)
- ATP2B2 (ATPase plasma membrane Ca2+ transporting 2)
- B4GALT7 (beta-1,4-galactosyltransferase 7)
- CAPN10 (calpain 10)
- CEACAM1 (CEA cell adhesion molecule 1)
- CHD7 (chromodomain helicase DNA binding protein 7)
- CIB2 (calcium and integrin binding family member 2)
- DLEC1 (DLEC1 cilia and flagella associated protein)
- DNAJC4 (DnaJ heat shock protein family (Hsp40) member C4)
- DOCK6 (dedicator of cytokinesis 6)
- DPF2 (double PHD fingers 2)
- GFI1B (growth factor independent 1B transcriptional repressor)
- GNRHR (gonadotropin releasing hormone receptor)
- GTSE1 (G2 and S-phase expressed 1)
- HMBS (hydroxymethylbilane synthase)
- ITPK1 (inositol-tetrakisphosphate 1-kinase)
- JADE2 (jade family PHD finger 2)
- KRT5 (keratin 5)
- LIN7A (lin-7 cell polarity scaffold A)
- NALF2 (NALCN channel auxiliary factor 2)
- NUP133 (nucleoporin 133)
- PROM1 (prominin 1)
- PUM2 (pumilio RNA binding family member 2)
- RBM15B (RNA binding motif protein 15B)
- RETREG2 (reticulophagy regulator family member 2)
- UBE3C (ubiquitin protein ligase E3C)

Gene list: CPC020 PC3 24H-iproniazide phosphate-10.0
